Leishmania amazonensis_mouse_amastigote_GSE38261_microbe:260
Mus musculus, Enrichr library Microbe Perturbations from GEO

Study: GSE38261
Set type: genes differentially expressed after infection
Resource: http://www.ncbi.nlm.nih.gov/geo/

Up-regulated or higher (346):
Ear6, Hpse, Slc11a1, Cck, Mmp14, Anpep, Cd200, Srxn1, Mpp1, Zranb3, Tnfrsf1b, Galnt6, Dhrs3, Ahnak2, Rasa4, Wfdc17, Il1rn, Myrf, Gpnmb, Dram1, Siglec1, Radx, C3, Ldhb, Nabp1,
Lgmn, Mt1, Rgcc, Cd300lf, Cd63, Lrpap1, Gla, Pate11, Jcad, Nrp1, Mreg, F10, Fcgr4, Anxa4, Rab31, Zc3h12c, Npl, Egln3, Slc22a4, Abhd5, Igsf6, Gdpd1, Fpr1, Slc49a4, Ca13,
Flrt2, Il1a, Ocstamp, Rgl1, Blvrb, Cfb, Ly75, Il7r, Fam219a, Ly9, Ccn3, Or5v1b, Rab7b, Gpr137b, IL1F9, Lap3, Plin2, Pparg, Hebp1, Nr4a3, Aldh3a1, Clec9a, Npy, Ceacam1, Ctsb,
Slc38a6, Tnfrsf9, Rgs1, Fabp4, Acp5, Bhlhe41, Slamf8, Atp6v0a1, F13a1, Plk2, Apobec1, Scarf2, Tm4sf19, Rnf128, Rilpl2, Mmp8, Stom, Hmox1, Gca, Arg1, Atp6v1a, Tspan5, Gns, Dab2, Clec4d,
Arfgef3, Sgk1, Ctsk, S100a1, Entrep1, Fer, Pld3, Ikbke, Igf1, Tmem51, Plaur, Alas1, Atp6v1b2, Marco, Plpp3, Igf2r, Pde7b, Hal, Mvd, Slc36a4, Fstl1, Foxi3, Timp2, Mamdc2, Gmpr,
Ccl4, Serpinb6a, Creg1, Csf1, Gngt2, Mmp13, Cybb, Lilra5, Esd, H2-M2, Cav2, Pmp22, Tnfrsf26, Anxa3, Bnip3l, Mfsd12, Cd38, Impact, Mrc1, Prickle2, Cd274, Maoa, Dnmt3a, Pcyox1, Gaa,
Cebpb, Ttyh2, Sts, Ctsd, Abcc5, Lhfpl2, Ddhd1, Tcirg1, Gstm1, P2rx4, Samd8, Awat1, Rnase2a, Myof, Atp6v1e1, Cd93, Inhba, Kcnn3, Fblim1, Atf3, Ddit4l, Slc39a2, Rhox4d, Scd1, Vaultrc5,
Slc40a1, Mpeg1, Papss2, Fn1, Atp13a2, Oas1a, Smpdl3a, Ctsl, F7, Prxl2a, Hgsnat, Pdgfa, Rarres1, Gbgt1, B930078G14Rik, Cxcr4, Slc8b1, Penk, Plekhg1, Tmem106a, Clmp, Slc6a8, Aldh1a2, Chchd10, Rnh1,
Tfec, Or5al1, Clcn7, Rsad2, Idh1, Vwf, Lipn, Colec12, Lat, Fzd1, 5730507C01Rik, Sord, Iigp1c, Lrp1, Stac2, Rragc, Rny3, Cndp2, Ralgds, Atp6v0d2, Epas1, Clec7a, Gask1b, Ear12, Atp1a3,
Tspan4, Mr1, Trim29, Slc7a2, Fam20c, Slco2b1, Slc7a11, Cd302, Olr1, Ccl3, Dpp7, Pla2g7, Slc6a12, Hnmt, Ecm1, Spag11b, Ca4, Rbp4, Ms4a7, Rragd, Sdc1, Slc36a2, Stat5a, Fabp5, Clec4e,
Perp, Gm2237, Npc2, Fnip2, Or5k1b, Mgll, Optn, Nqo1, Zeb2, 5730408K05Rik, Zfand2a, Abcd2, Armcx3, Lipa, Gstm3, Ndst1, Arhgap24, Cstb, Renbp, Dtnbp1, Nkain1, Mertk, Tent5c, Flvcr2, Cd68,
Zfand1, Rora, Gdf15, Camk2d, Ch25h, Serpinb8, Ccl2, Vegfa, Ndrg4, Cyp4v3, Atp6v1c1, Mt2, Cav1, Gclc, Gm5859, Tecpr1, H2-K2, Galc, Lgals3bp, Spp1, Plac9, Gadd45g, Pdgfc, Insig1, Atp6v0c,
Nampt, Lipf, Tnfsf4, Tbc1d2, Raet1d, Mmp19, Dusp3, 2610042L04Rik, Bst1, Tlr7, Wdr91, Wfdc21, Acat2, Bex1, Vat1, Ptgr1, Cdc14b, Lima1, Ces2b, Adgrl2, Rai14, Acod1, Pdcd1lg2, Mgst1, Camk1,
Mcoln3, P2ry1, Plau, Chil3, Gpcpd1, Sort1, Sat1, Msr1, Il10rb, Tnfrsf23, Sh3bgrl2, Cd28, Fzd7, Cd36, Rhob, Wsb2, Cd81, Cpeb4, H2-T24, Trem2, Ear10

Down-regulated or lower (254):
Fbxo5, Galnt12, Mboat1, Trem1, Snord95, Cyp2s1, Dkc1, Heg1, Lpcat4, Prkd2, H2ac4, Pxdc1, Trim59, Tiam1, Ctnnd2, Rtn1, Kmo, Bpifc, Fcrl2, Gimap5, Pole, BC100530, Ccna2, Plac8, Cdc25c,
Srgap3, Dapk2, Tespa1, Stap1, Stfa3, Rpp25, Septin3, Lmnb1, Ms4a6c, Slc9a9, I830077J02Rik, Adra2a, F2rl2, Cd7, Usp17ld, Fyb2, Prr11, Cnp, Nanos1, Enah, Ticrr, Knl1, Gpr82, Ptx3, Vrk1,
Dhrs9, Cenpq, Smco3, H2-Ob, Ngp, Kif11, Cd34, Tut4, Cetn4, Trim13, Kif2c, Rtn4rl1, Kntc1, H4c6, Cd209a, Ccnf, Il18rap, Susd4, Tuba8, Atp2b4, Cenpe, H2ac21, Tfrc, Stfa2, A530064D06RIK,
Klrb1b, Trmt13, Eid1, Il1r2, Gfra2, Clec4a1, Fam217b, Slc16a14, Acap1, Tgfb3, Nfatc2, Klrb1f, Gpr155, Gm15446, Sgo2a, Cd209c, Avil, Prg2, Zfp626, Nlrp3, H2bc18, Prelid2, Grap2, Dock4, Hr,
Prim1, Rnd3, Il1rl1, E330020D12Rik, Mir223, Rasl12, Ncaph, Cdh1, Egfr, Ms4a4c, Cd200r3, Hivep2, Il2ra, Ska3, Itpripl1, Fam43a, Plpp1, Cd72, Aspm, Cd3g, Flnc, Fstl4, Atp8b4, Mcm4, Atp8b1,
Ccnd1, Cd6, Ripor2, Cyp4f16, H4c4, Aff3, Pilrb1, S100a9, Kif14, Pram1, Etv5, Lbh, Akr1c12, D17H6S56E-5, Stil, Zfp85, Slc14a1, Dscc1, Lcn2, Ifitm6, Sorl1, Spn, Hmgb3, Hgfac, Tnfaip8l3,
Tspan8, Vmn1r177, Spag5, Stfa1, Sell, Zfp935, Mical2, G2e3, B4galt6, Trip13, Emp2, Lifr, Ipcef1, Casp2, Diaph3, Mef2c, Flnb, Haus6, 4930522L14Rik, Igflr1, Rasgrp4, Atp2a3, Spns3, Ssh2, Gpr34,
Epcam, Cenpf, Ms4a3, Padi2, Cd300e, Ncapg, Kif15, H2bc3, Ncapd3, Akr1c13, Fgfr1, Simc1, Mfng, Mbnl3, Itgb7, Pak1, Mycbp, Lepr, Akr1c18, Plbd1, Asgr2, Rgs18, Lta4h, Prkar2a, Ccl27al,
Alox15, Itgae, Abcc4, Chek1, Hdc, Cdh17, Tspan2, Myc, Dtl, Ciita, Slco3a1, Itga1, Mfsd2a, Trp53i11, Cstdc4, Ptpn22, Ptger3, Pecam1, Ptpn18, Tipin, Cst7, Mcm7, Nsd2, Csta2, Grap,
Lbr, Hells, Nsmaf, Clec10a, Adgrg5, Msh2, Wdfy4, Ndc1, Pgf, Rpa3, Esco2, Gcnt2, Tmem243, Serpinb10, Rad51, Gimap1, Tnfsf8, Septin6, Shcbp1, Arhgap15, Pgm2l1, Tcea3, Acot6, Aqp3, Epb41l3,
Crisp1, Cd69, Gapt, Btla
